Naproxen-134 mg/kg in Corn Oil-Rat-Liver-0.25d
Rattus norvegicus, Enrichr library DrugMatrix

Set type: genes differentially expressed in rat or human cells and tissues after a compound
Resource: https://ntp.niehs.nih.gov/drugmatrix/

Up-regulated or higher (342):
A2m, Acad8, Acadvl, Adora3, Adra2b, Ahcy, Akr1a1, Akr1c14, Akr1d1, Amfr, Amigo3, Ap3m1, Apcs, Apoa1, Apoa2, Apoa5, Apoc1, ARD1, Arf4, Arhgap21, Arl2bp, Aspg, Tat, Atp5f1a, Atp5f1d,
Atp5mc1, Atp5mc2, Atp5mc3, Atp5mf, Atp5po, Azgp1, Babam2, Bsg, Bud31, C18h18orf32, C1h11orf58, C1qbp, C1qc, C2, C3, C4bpa, C4bpb, C9, Cavin3, Ccdc47, Ccdc86, Ccl6, Cd302, Cdo1, Cdv3l1,
Cfap20, Cfl1, Churc1, Cib1, Cks1b, Cldn3, Col18a1, Col4a1, Comt, Copa, Copz1, Cox19, Cox5a, Cox7b, Cp, Cpne8, Cpt1a, Creld2, Cstb, Ctsh, Ctss, Cuta, Cxcl1, Cycs, Cyp1a2,
Cyp2c22, Cyp51, Ddx1, Derl1, Dgat2, Uox, Dpagt1, Dynll1, Ebp, Eci3, Eef1b2, Lbp, Eif2s1, Eif2s2, Eif3g, Eif4a1, Eif4e2, Emc3, Esd, F10, F5, Fam98a, Fbp1, Fetub, Fgb,
Fh, Fkbp11, Fkbp5, Fmo5, Fth1, Gabarap, Gc, Gda, Gdf15, Glod5, Glyatl2, Gmppa, Gne, Gnpnat1, Gsap, Gspt1, Gys2, Hacl1, Havcr1, Hmgn1, Hmox1, Hp, Hsd17b6, HSD3B, Hspa5,
Hspa8, Hspe1, Idi1, Ipo7, Irak1, Isca2, Isyna1, Itih3, Itih4, Itpa, Ivns1abp, Jagn1, Jak3, Jpt2, Jtb, Jun, Kdelr1, Klkb1, Kti12, Larp4b, Lcat, Lcn2, Ldhd, LOC679725, Lrg1,
Lrp1, Lsm5, Lsm8, Lss, Ltap1, Lurap1l, Mag, Manf, Map2k5, Mat1a, Med11, Mogs, Mpnd, Mrpl16, Mrpl17, Mrpl32, Mrpl42, Mrpl43, Mrps11, Mrps16, Mrps35, Msmo1, Mtch2, Mtss1, Mvd,
Mvk, Myd88, Myh9, Naxe, Ndufa3, Ndufa5, Ndufb5, Ndufb7, Ndufb8, Nedd4, Nek6, Nherf1, Ninj1, Nlgn2, Nme2, Nomo1, Npc2, Nptxr, Nrbp2, Nsun2, Nudt4, Ola1, Orm1, Osbpl9, P4hb,
Pah, Pbld1, Pcf11, Pcolce, Pdia5, Pdrg1, Pfkfb1, Phb2, Pigu, Pitpnb, Pkp2, Plac8, Plpp5, Plrg1, Pmm2, Pnpla2, Polg2, Polr2i, Popdc2, Ppa1, Ppif, Prdx2, Prelid1, Prkar2a, Proc,
Prxl2b, Psma4, Psma5, Psma6, Psmb3, Psmb7, Psmc2, Psmc4, Psmd13, Psme1, Pttg1ip, Pxmp4, Rab17, Rab29, Rab5if, Ran, Rarres2, Rbis, Rcl1, Rdh11, Reep6, Retreg1, Retsat, RGD1561181, RGD1563521,
RGD1565157, Rnf10, Rnf139, Rpl10, Rpl10a, Rpl23, Rpl29, Rpl32, Rpl39, Rps11, Rps15, Rps19, Rps20, Rps3a, Rps6, Rraga, Rrbp1, RT1-Da, S100a9, Sar1b, Sdf2l1, Sec11a, Sec11c, Sec22b, Sec23b,
Selenop, Sephs2, Serp1, Serpina10, Serpina11, Serpina3c, Serpina3m, Serpina3n, Serping1, Sertad1, Slc35b4, Smim14, Smpd1, Snrpel1, Snw1, Sod2, Spcs3, Sptbn1, Sqor, Srd5a1, Srm, Ssr1, Ssr2, Stap2, Stard10,
Stat2, Stat3, Sult1a1, Sult2a1, Sumo3, Thada, Timm13, Timm17a, Tm4sf4, Tmed10, Tmed2, Tmed7, Tmed9, Tmem126a, Tmem176a, Tmem248, Tmem256, Tmem97, Tmub1, Tnfrsf1a, Tor1a, Tprg1l, Tpt1, Tram1, Tyrobp,
Ube2g2, Ubl4a, Ufsp2, Ung, Uqcrh, Urah, Urod, Uso1, Vdac3, Vkorc1, Vps25, Vtn, Yars1, Yipf1, Yipf5, Zeb1, Zfp189

Down-regulated or lower (258):
Adh4, Tcea3, Lipc, Ca3, Sigmar1, Ei24, Adipor2, Dcxr, Slc25a30, Amacr, Timm23, Fzd5, Slco1a1, Gsta2, Aox1, Ugdh, G6pc1, Chmp5, Abcc2, Ephx1, Abcb11, Vps51, Zfand6, Cyb5a, Bri3,
Akr7a3, Pkdcc, Bkgd, Pgrmc1, Apoe, Pgap6, Nr1h4, Hibadh, Mpc1, Kcna2, Rbp1, Mgmt, Wfdc2, Dram2, Use1, Cisd1, Aldh6a1, Cyp3a23-3a1, Mgst1, Prph, Ugp2, Adora1, Gjb1, Ube2b, Crem,
Tacr1, Ces1e, Asgr1, Txn1, Ang, Kynu, LOC120101643, Immt, Nr1h3, Asic3, Nt5e, Dus1l, Stac3, St3gal6, Cept1, Cdc42, Kank1, Rmnd5a, Ghdc, Slc25a25, Slc37a4, Pklr, Pon1, Ctsc, Aifm1,
Plg, Fbxo9, Ppp1r3c, Slc27a2, Hnrnpm, Adi1, Smad5, Dpp4, Decr1, Adtrp, Nipsnap3a, Psme4, Icam1, Mst1, Cpb2, Gckr, Pgrmc2, Osgin1, Mrps5, Haao, Ubqln1, Arf5, Cdh1, Pyroxd2, Ywhah,
Rnf128, Ethe1, Arhgef19, Acly, Ndfip1, Katnbl1, Sccpdh, Nfe2l2, Mgat3, Rnls, Khk, Acsl1, Slc22a7, C13h1orf115, Acaa2, Ddc, Znrf1, Ehhadh, Cmbl, Psmd4, Rpl6, Csad, Cyp4f6, Hadh, Slpi,
Slc16a1, Spp2, Prodh2, Pecr, Creg1, Tsc22d1, Echs1, Nupr1, Hsd17b10, Ldhal1, Cd1d1, Degs1, Slc10a1, Kat2b, Gstm1, Gsta3, Hal, Rdh7, Cyp3a18, LOC685548, Prdx1, Dapk1, Maob, Hrg, Swi5, Tmbim6,
Lamp2, Fahd2a, Hmgcs1, Fah, Gamt, Stradb, Alad, Aadac, Tmem205, Stbd1, Otc, Cyp8b1, Cyp2e1, Fads1, Acadm, Nipsnap1, Txnip, Nr1i2, Zfp36l1, Cebpa, Dpys, Kmo, Gstt3, Enpp2, Ephx2,
Crot, Avpr1a, Smagp, Rps17, Dhtkd1, Baat, Vrk3, G0s2, Gucy1b2, Npm1, Shmt2, Mif, Hsd3b7, Pgam1, Mrps7, Pabir1, Vegfa, SULT1C1, Acox1, Cxcl12, Atosa, Hsd17b2, Sod1, Slc2a2, Insig2,
Aldh3a2, Depp1, Hmga2, Sparc, Gbe1, Hectd1, Serpind1, Ftcd, Fabp7, Dhrs3, Scp2, Mtarc2, Ifngr1, Nrep, Cyp2c11, Stmp1, Perp, Ibsp, Btf3, Pgk1, Cyp2a2, Ccs, Pigr, Id2, Cxxc5,
Pck1, Rnase4, Lgals8, Ugt2b15, Pnrc1, Clu, Plpp3, Rcbtb2, Tob2, Srsf5, Rida, Kdelr2, Nme3, Fmo1, Cnppd1, Enpp3, Acaa1b, Adss2, Gclm, Cul3, Pccb, Crym, Aadat, Rack1, Dnase1l3,
Grhpr, Hhex, Cpq, Hao2, Cth, Clpx, Sult1e1
